BRD-U60236422_WH-4-025_PC3_24_h_3.33_um
Homo sapiens, Harmonizome dataset LINCS L1000 CMAP Signatures of Differentially Expressed Genes for Small Molecules

Set type: small molecule perturbation
Association: gene-small molecule associations by differential expression of gene following small molecule perturbation
Measurement: gene expression by L1000 assay

Increased expression (32):
1060P11.3 ADAMTS1 AGR2 CD74 CHRDL1 CPS1 CTTN DDR1 DSP FGB GLS GZMB H1-2 HLA-DRA HLA-DRB1 IGFBP2 KLK11 KLRK1 LDOC1 LGALS3 MAMLD1 MET SCGB2A2 SEL1L3 SELENOP
SERPINB1 SIRT3 STAT4 TFPI TPD52L1 TSPAN13 TSPAN8

Decreased expression (27):
- ZBTB18 (zinc finger and BTB domain containing 18)
- AKT3 (AKT serine/threonine kinase 3)
- USP6NL (USP6 N-terminal like)
- TCFL5 (transcription factor like 5)
- SLC43A3 (solute carrier family 43 member 3)
- NPTX2 (neuronal pentraxin 2)
- SLC37A4 (solute carrier family 37 member 4)
- LEF1 (lymphoid enhancer binding factor 1)
- SPARC (secreted protein acidic and cysteine rich)
- RPN1 (ribophorin I)
- DACH1 (dachshund family transcription factor 1)
- IGFBP3 (insulin like growth factor binding protein 3)
- MYH10 (myosin heavy chain 10)
- CDV3 (CDV3 homolog)
- SPAG1 (sperm associated antigen 1)
- PLAC8 (placenta associated 8)
- CCP110 (centriolar coiled-coil protein 110)
- FGFR3 (fibroblast growth factor receptor 3)
- EDNRB (endothelin receptor type B)
- COTL1 (coactosin like F-actin binding protein 1)
- ID1 (inhibitor of DNA binding 1)
- MMP3 (matrix metallopeptidase 3)
- FBLN1 (fibulin 1)
- GAL (galanin and GMAP prepropeptide)
- MFAP2 (microfibril associated protein 2)
- RTN1 (reticulon 1)
- EIF5A (eukaryotic translation initiation factor 5A)
